GSE123658 Type1Diabetes Hs WholeBlood
Homo sapiens, Enrichr library Diabetes Perturbations GEO 2022

Study: GSE123658
Set type: genes differentially expressed in disease samples or models against controls
Resource: https://appyters.maayanlab.cloud/#/Gene_Expression_T2D_Signatures

Up-regulated or higher (133):
- ADRB3 (adrenoceptor beta 3)
- AKNAD1 (AKNA domain containing 1)
- AMIGO3 (adhesion molecule with Ig like domain 3)
- ANTXRL (ANTXR like)
- ANXA9 (annexin A9)
- APELA (apelin receptor early endogenous ligand)
- BCL2L2-PABPN1 (BCL2L2-PABPN1 readthrough)
- BEAN1 (brain expressed associated with NEDD4 1)
- BEGAIN (brain enriched guanylate kinase associated)
- CA14 (carbonic anhydrase 14)
- CAPNS2 (calpain small subunit 2)
- CCDC8 (coiled-coil domain containing 8 subunit of 3M complex)
- CDO1 (cysteine dioxygenase type 1)
- CERS3 (ceramide synthase 3)
- CFAP100 (cilia and flagella associated protein 100)
- CFTR (CF transmembrane conductance regulator)
- CHGA (chromogranin A)
- CHRDL1 (chordin like 1)
- CHRM2 (cholinergic receptor muscarinic 2)
- CHRNB2 (cholinergic receptor nicotinic beta 2 subunit)
- CIB3 (calcium and integrin binding family member 3)
- CLEC4C (C-type lectin domain family 4 member C)
- COL14A1 (collagen type XIV alpha 1 chain)
- CYLC2 (cylicin 2)
- CYP2A6 (cytochrome P450 family 2 subfamily A member 6)
- CYP3A7 (cytochrome P450 family 3 subfamily A member 7)
- CYP4A11 (cytochrome P450 family 4 subfamily A member 11)
- DAAM2 (dishevelled associated activator of morphogenesis 2)
- DCDC2B (doublecortin domain containing 2B)
- DIO1 (iodothyronine deiodinase 1)
- DKK4 (dickkopf Wnt signaling pathway inhibitor 4)
- DLX6 (distal-less homeobox 6)
- DNAH9 (dynein axonemal heavy chain 9)
- DPF1 (double PHD fingers 1)
- DSP (desmoplakin)
- DUX4 (double homeobox 4)
- DZIP1 (DAZ interacting zinc finger protein 1)
- ELFN1 (extracellular leucine rich repeat and fibronectin type III domain containing 1)
- ENTPD2 (ectonucleoside triphosphate diphosphohydrolase 2)
- FABP6 (fatty acid binding protein 6)
- FAM163A (family with sequence similarity 163 member A)
- FAM180B (family with sequence similarity 180 member B)
- FBXW12 (F-box and WD repeat domain containing 12)
- G6PC2 (glucose-6-phosphatase catalytic subunit 2)
- GABRE (gamma-aminobutyric acid type A receptor subunit epsilon)
- GAD2 (glutamate decarboxylase 2)
- GCKR (glucokinase regulator)
- GDPD2 (glycerophosphodiester phosphodiesterase domain containing 2)
- GLI1 (GLI family zinc finger 1)
- GLRA2 (glycine receptor alpha 2)
- GNL3L (G protein nucleolar 3 like)
- GOLGA8K (golgin A8 family member K)
- GPX2 (glutathione peroxidase 2)
- GRIA3 (glutamate ionotropic receptor AMPA type subunit 3)
- GRM1 (glutamate metabotropic receptor 1)
- HHATL (hedgehog acyltransferase like)
- HIGD1B (HIG1 hypoxia inducible domain family member 1B)
- HLA-DQB2 (major histocompatibility complex, class II, DQ beta 2)
- HLA-DRB5 (major histocompatibility complex, class II, DR beta 5)
- HPD (4-hydroxyphenylpyruvate dioxygenase)
- HSD11B2 (hydroxysteroid 11-beta dehydrogenase 2)
- IZUMO2 (IZUMO family member 2)
- KCNE5 (potassium voltage-gated channel subfamily E regulatory subunit 5)
- KIR2DS1 (killer cell immunoglobulin like receptor, two Ig domains and short cytoplasmic tail 1)
- KIR2DS2 (killer cell immunoglobulin like receptor, two Ig domains and short cytoplasmic tail 2)
- KIR3DS1 (killer cell immunoglobulin like receptor, three Ig domains and short cytoplasmic tail 1)
- KLK4 (kallikrein related peptidase 4)
- KRABD2 (KRAB domain containing 2)
- LCNL1 (lipocalin like 1)
- LRRN4CL (LRRN4 C-terminal like)
- LURAP1 (leucine rich adaptor protein 1)
- LY75-CD302 (LY75-CD302 readthrough)
- MAGEB10 (MAGE family member B10)
- MC2R (melanocortin 2 receptor)
- MIA2 (MIA SH3 domain ER export factor 2)
- MNMIP1 (manchette microtubule inner protein 1)
- MUC15 (mucin 15, cell surface associated)
- MUC21 (mucin 21, cell surface associated)
- MUC5B (mucin 5B, oligomeric mucus/gel-forming)
- NAA11 (N-alpha-acetyltransferase 11, NatA catalytic subunit)
- NCAM2 (neural cell adhesion molecule 2)
- NHERF4 (NHERF family PDZ scaffold protein 4)
- NODAL (nodal growth differentiation factor)
- NPIPA8 (nuclear pore complex interacting protein family member A8)
- NPIPB7 (nuclear pore complex interacting protein family member B7)
- NRSN1 (neurensin 1)
- PABPC1L2A (poly(A) binding protein cytoplasmic 1 like 2A)
- PCDHGC3 (protocadherin gamma subfamily C, 3)
- PCK1 (phosphoenolpyruvate carboxykinase 1)
- PGBD3 (piggyBac transposable element derived 3)
- PLA1A (phospholipase A1 member A)
- PLLP (plasmolipin)
- PPEF2 (protein phosphatase with EF-hand domain 2)
- PPP1R14D (protein phosphatase 1 regulatory inhibitor subunit 14D)
- PRDM14 (PR/SET domain 14)
- PRSS41 (serine protease 41)
- PSG6 (pregnancy specific beta-1-glycoprotein 6)
- RAB26 (RAB26, member RAS oncogene family)
- RELN (reelin)
- RGL3 (ral guanine nucleotide dissociation stimulator like 3)
- RIMBP3B (RIMS binding protein 3B)
- RNF113B (ring finger protein 113B)
- SCRT2 (scratch family transcriptional repressor 2)
- SEMA6D (semaphorin 6D)
- SGK2 (serum/glucocorticoid regulated kinase 2)
- SIK1 (salt inducible kinase 1)
- SLC12A1 (solute carrier family 12 member 1)
- SLC17A7 (solute carrier family 17 member 7)
- SLC22A7 (solute carrier family 22 member 7)
- SLC5A1 (solute carrier family 5 member 1)
- SLC7A2 (solute carrier family 7 member 2)
- SOX10 (SRY-box transcription factor 10)
- SPACA7 (sperm acrosome associated 7)
- SPATA31C1 (SPATA31 subfamily C member 1)
- SPDYE2 (speedy/RINGO cell cycle regulator family member E2)
- SPDYE6 (speedy/RINGO cell cycle regulator family member E6)
- SRRM4 (serine/arginine repetitive matrix 4)
- STMN4 (stathmin 4)
- TAC4 (tachykinin precursor 4)
- TBC1D3 (TBC1 domain family member 3)
- TFF2 (trefoil factor 2)
- TMEM63C (transmembrane protein 63C)
- TSPAN16 (tetraspanin 16)
- TULP1 (TUB like protein 1)
- TUSC3 (tumor suppressor candidate 3)
- TYR (tyrosinase)
- USH1G (USH1 protein network component sans)
- USP26 (ubiquitin specific peptidase 26)
- USP50 (ubiquitin specific peptidase 50)
- VRTN (vertebrae development associated)
- WFDC12 (WAP four-disulfide core domain 12)
- WNT9B (Wnt family member 9B)
- ZNF511-PRAP1 (ZNF511-PRAP1 readthrough)
